Set: Sotalol-2000 mg/kg in Water-Rat-Heart-1d
Species: Rattus norvegicus
Database: Enrichr library DrugMatrix
Set type: genes differentially expressed in rat or human cells and tissues after a compound
Resource: https://ntp.niehs.nih.gov/drugmatrix/

Up-regulated or higher (315):
Rpl12, Cxcl11, Scn1b, Enpep, Atp5mf, Ndel1, Akr1c14, Vegfb, Ap2m1, Ppp1cb, Selenom, Rps19, Nedd8, Sparcl1, Gmpr, Tyrobp, Dync1li2, Psmb7, Gpx3, Psme1, Bola1, Nme2, Dnajc15, Dyrk2, Actn2,
Hnrnpk, Spop, Nnt, Ppargc1a, Atp5pb, Pccb, Myh11, Myl3, Ankrd10, Rps15, Zfp36l1, Sulf2, Akt1, Rpl10, Sec31a, Rpl39, Eif4a1, Cfl1, Spcs3, Clk4, Fat1, Ramp2, Jade1, Lamb2, Tie1,
Gclm, Kmt2b, Col6a1, Mfn1, Ephx2, Mfn2, Ubqln4, Tmed7, Mrps5, Tmem212, Brox, Dusp11, Hadh, Cltc, Rmi1, Asb8, Tnfsf12, Pcolce, Tmem223, Mybpc3, Cr1l, Psma6, Lamtor1, Ankrd13c, Mpst,
Apoe, Psma5, Rnf139, Pfdn1, Tln2, Itpa, Mrps30, Sesn1, Fam111a, Acaa2, Decr1, Vdac2, Selenow, RGD1564906, Ptcd3, Cd36, Tgoln2, Gsta2, Dhrs7c, Pfdn5, Rps10, Mxd4, Tpt1, Cyb5b, Mtus1,
Cope, Got2, Nek7, Mphosph8, Pabir1, Eif3h, Ibsp, Tgm2, Psmd2, Uqcrh, Ccdc141, Slain2, Tmem50a, Tpd52l1, Herpud1, Rps6, Slc25a20, Timm10, Ghdc, Khdc4, Sln, Use1, Rpsa, Lrpprc, Babam2,
Mpc1, Alas1, C1h19orf81, Ctbp1, Ltap1, Mrpl18, Smpd1, Slc12a7, Ndrg4, Txn1, Acadvl, Abcb6, Csrp3, Slc4a1ap, Anxa5, Ap1s2, Hrg, Smim7, Eif2b4, Snrpel1, Coq3, Col4a5, Col4a1, Nudt7, Gstp1,
Rps20, Rxrg, Dstn, Polr2f, Dsp, Clns1a, Sod1, Exosc4, Cops4, Anxa2, Hadhb, Crym, Rps8, Anxa1, Nomo1, Tmed9, Rps17, Pon2, Hnrnpm, Bzw2, Jtb, Vdac3, Trak1, Abhd8, Ldhal1,
Cox7b, Phlda1, Fgf9, Tln1, Rnaset2, Arl6ip5, Popdc2, Ndufb7, Afg3l2, Atp6v1f, Fh, Mlycd, Sorbs1, Acads, Ppp2ca, Grpel1, Pola2, Prdx2, Mrpl15, Tmem82, Psmc1, Zfp36l2, Acox1, Slc25a3, Lmcd1,
Nfib, Luc7l2, Bri3, Jam2, Sox18, Penk, Hspb7, Eif4e, Tuba1b, Rpl29, Cpt2, Alpk3, Srsf5, Gpc1, Nexn, Ckm, Pgap6, Usp14, Fitm1, Scn7a, Tarbp2, Msl3, Poglut3, Glod5, Mgp,
Cryab, Smarcd3, Dmac2, Ccdc80, Eln, Tprg1l, Ndufv2, Rsl1d1, Cd63, Ppp1cc, Tfam, Smad5, Obscn, Rnasek, Kdelr2, Irak1, Txnip, Hk1, Rps11, Npc2, Npm1, Fkbp1a, Ppfibp1, Ipo13, Macroh2a1,
Vim, Sparc, Wdr13, Cavin2, Pdk2, Arhgap21, Pdcd6ip, Cox5a, Cpt1b, Shank3, Myh9, Vps25, Cidea, Adora3, Ndufb10, Cdv3l1, Rrad, Timm13, H1f0, Rps3a, Chchd3, Ptp4a3, Bhlhe41, Cs, Cox8b,
Hdac7, Acadl, Plaat3, Ivns1abp, Gabarap, Cisd3, Prdx1, Hspb6, Chkb, LOC100125365, Dlat, Flna, Shmt2, Mmrn2, Sh3bgr, Fahd2a, Rbis, Npy, Rpl32, Med25, Rack1, Churc1, S100a4, Abi3bp, Ldha,
Abi1, Stt3b, Dcn, Ifngr1, Fcgrt, Nfe2l1, Med21, Xirp1, RGD1561181, Sub1, Aoc3, Sptbn1, Hand1, Ldb3, Wsb2

Down-regulated or lower (284):
Bag3, Efnb3, Adam15, Bmal1, Rpl23, Mrpl45, Gbe1, St3gal6, Mtx2, Dram2, Thada, Rpl6, Gja1, Lmod2, Ufl1, Fhl1, Ddit4l, Echs1, Pole4, Macrod1, LOC685548, Sert1, Selenop, Ngdn, Cops9,
Anapc11, Igfbp5, Col5a1, Ntm, Wdr1, Cavin3, Slc25a4, RT1-Da, Dnpep, Mrpl43, Slc35f5, Ccdc47, Rheb, Bcap31, Cox7a2l, Pacsin3, Rab11b, Serf2, Eif3g, Rhot1, Nrbp2, Doc2g, Cisd1, Fech, Immt,
G0s2, Tsc22d1, Amfr, Pacsin2, Ddi2, Atp5mc2, Lamp1, Pcca, Pklr, Ltbp4, Cox10, Popdc1, Rere, Pth2r, Puf60, Hmgn1, Fblim1, Inha, Mrps9, Usp5, Sdhb, Larp4b, Rnf10, Dus1l, Esd,
C18h18orf32, Ccng1, Kansl2, Timm17a, Dlc1, Agl, Coq10a, Mrps14, Cd74, Ppp1r14c, Atad1, Timm8a1, Gda, Adprhl1, Pkdcc, Hspb8, Pcbp1, Mrpl10, Fermt2, Itm2c, Hspa8, Ndufa3, Tubb4b, Ptpn11, Mrps16,
Pkig, Ankrd9, Tacr1, Mrpl28, Mrfap1, Gpcpd1, Gspt1, Schip1, Wdr83os, Ddx6, Pacc1, Eef1b2, Ivd, Emc2, Cd1d1, Sdcbp, Phb2, Gfm1, Oxa1l, Ccnd2, Trap1, Slc38a2, Clpx, Rd3l, Higd2a,
Atp5f1a, Atp5mc3, Tpm4, Rbm8a, Bola3, Cavin1, Ube2b, LOC690109, Lman1, Nsmaf, Hprt1, Tmem38a, Pnpt1, Sgcb, Dars1, Pttg1ip, Auh, Ndufb11, Nap1l4, Itga7, Acadm, LOC312678, Akr1a1, Cycs, Atp5mc1,
Idh3a, Pdlim3, Adamtsl4, Pdcd6, Stmp1, Ca14, Ndufb5, Dcxr, Gnat3, Tfrc, Egln3, Tmem126a, Abhd18, Nit1, Ndufaf8, Hfe, Hcfc1r1, Taldo1, Fth1, Pln, Tnni3k, Guk1, Iqsec2, Mrps28, Hbs1l,
Trim72, Ywhah, Ptgr2, Dhrs11, Uncx, Trak2, Atp6v1c1, Tcp1, Pgm5, Timp4, Mrps18b, Ppp1r3c, Abcf2, Napa, Btbd1, Ube2g1, Stat3, Tspan3, Tmem50b, Uqcrc2, Trnt1, Lix1l, Clu, Mrps24, Pgk1,
Btg2, Map2k1, Uqcc1, Tpm1, Tns1, Csde1, Ndufa5, Fam120a, Dst, Isg20l1, Cul3, Pmvk, Pitpnb, Raly, Hopx, Zeb1, Tnni3, Myadm, Rarres2, Apoo, Acss2, Plxnb1, Fhl2, Ccn2, Nudt4,
Kgd4, Pecr, Cav1, Rtl8a, Ywhag, Hhatl, Aldh6a1, Pxmp2, Micos10, Septin2, Eef1g, Lynx1, Hsbp1, Gatad2b, Snx5, Tmem147, Mrps12, Cox19, Banf1, Mrpl30, Atp5f1d, Sypl1, Calm3, Snw1, Atp5f1c,
Tomm22, Usp28, Psma1, Spink8, Hibadh, Cdc42, Psmd13, Psmb10, Nudt3, C20h6orf136, Txlnb, Coa5, Pcsk6, Dynlt3, Ppa1, Mef2a, Cdk19, Nptxr, Ndufs7, Mrpl42, Snx3, Mims1, Abca1, Idi1, Ube2f,
Sf3b2, Trim63, Pyroxd2, Mrpl41, Mag, Mtch2, Apln, Mrps35, Etfb
